Set: BRD-K77905217
Species: Homo sapiens
Database: Harmonizome dataset LINCS L1000 CMAP Chemical Perturbation Consensus Signatures
Set type: small molecule perturbation
Association: gene-small molecule associations by differential expression of gene following small molecule perturbation
Measurement: gene expression by L1000 assay

Increased expression (7):
- PCBD1 (pterin-4 alpha-carbinolamine dehydratase 1)
- DFFA (DNA fragmentation factor subunit alpha)
- KCNN3 (potassium calcium-activated channel subfamily N member 3)
- TK1 (thymidine kinase 1)
- SIK1 (salt inducible kinase 1)
- BLNK (B cell linker)
- IFNAR1 (interferon alpha and beta receptor subunit 1)

Decreased expression (16):
MAT2A PLSCR2 SPAM1 DRD4 ZFR2 NTS TRAIP SV2C POPDC2 SOX2 NACA4P VPS35 RPS27A PRM2 NUP88 PRM1
